# CPC006 TYKNU 6H-azd8055-10.0

Organism: Homo sapiens
Source: Enrichr library LINCS L1000 Chem Pert
Set type: genes differentially expressed after treatment with a drug or compound
Resource: https://clue.io/

Up-regulated or higher (80):
- ABCD3 (ATP binding cassette subfamily D member 3)
- ADRB3 (adrenoceptor beta 3)
- ALMS1 (ALMS1 centrosome and basal body associated protein)
- AP3B1 (adaptor related protein complex 3 subunit beta 1)
- APOOL (apolipoprotein O like)
- ARIH1 (ariadne RBR E3 ubiquitin protein ligase 1)
- ATF7IP (activating transcription factor 7 interacting protein)
- ATOSB (atos homolog B)
- ATP6V1E1 (ATPase H+ transporting V1 subunit E1)
- AURKA (aurora kinase A)
- BBS9 (Bardet-Biedl syndrome 9)
- BCKDK (branched chain keto acid dehydrogenase kinase)
- BCL10 (BCL10 immune signaling adaptor)
- BLK (BLK proto-oncogene, Src family tyrosine kinase)
- BRAP (BRCA1 associated protein)
- CAPN10 (calpain 10)
- CASP1 (caspase 1)
- CCR1 (C-C motif chemokine receptor 1)
- CDADC1 (cytidine and dCMP deaminase domain containing 1)
- CETN1 (centrin 1)
- CFAP68 (cilia and flagella associated protein 68)
- CLEC4A (C-type lectin domain family 4 member A)
- CMAS (cytidine monophosphate N-acetylneuraminic acid synthetase)
- COMMD4 (COMM domain containing 4)
- COQ8A (coenzyme Q8A)
- CREB1 (cAMP responsive element binding protein 1)
- CUL9 (cullin 9)
- CYP2W1 (cytochrome P450 family 2 subfamily W member 1)
- DENR (density regulated re-initiation and release factor)
- DHRS2 (dehydrogenase/reductase 2)
- DNASE1L2 (deoxyribonuclease 1 like 2)
- DPYD (dihydropyrimidine dehydrogenase)
- DTX2 (deltex E3 ubiquitin ligase 2)
- EI24 (EI24 autophagy associated transmembrane protein)
- EIF5A (eukaryotic translation initiation factor 5A)
- FAM53B (family with sequence similarity 53 member B)
- GNAT1 (G protein subunit alpha transducin 1)
- GPX1 (glutathione peroxidase 1)
- GUF1 (GTP binding elongation factor GUF1)
- HBB (hemoglobin subunit beta)
- HHEX (hematopoietically expressed homeobox)
- HNRNPL (heterogeneous nuclear ribonucleoprotein L)
- HSPA13 (heat shock protein family A (Hsp70) member 13)
- HTR5A (5-hydroxytryptamine receptor 5A)
- IFNW1 (interferon omega 1)
- IMPG1 (interphotoreceptor matrix proteoglycan 1)
- ITM2B (integral membrane protein 2B)
- KAT8 (lysine acetyltransferase 8)
- KCNA6 (potassium voltage-gated channel subfamily A member 6)
- KCNK7 (potassium two pore domain channel subfamily K member 7)
- KDR (kinase insert domain receptor)
- KDSR (3-ketodihydrosphingosine reductase)
- KIF18B (kinesin family member 18B)
- KRT84 (keratin 84)
- MAP2K2 (mitogen-activated protein kinase kinase 2)
- NPFFR1 (neuropeptide FF receptor 1)
- NPRL3 (NPR3 like, GATOR1 complex subunit)
- NR0B1 (nuclear receptor subfamily 0 group B member 1)
- NR0B2 (nuclear receptor subfamily 0 group B member 2)
- NR3C1 (nuclear receptor subfamily 3 group C member 1)
- NR4A3 (nuclear receptor subfamily 4 group A member 3)
- OGT (O-linked N-acetylglucosamine (GlcNAc) transferase)
- PLP2 (proteolipid protein 2)
- PPFIBP2 (PPFIB scaffold protein 2)
- PPIA (peptidylprolyl isomerase A)
- PRB1 (proline rich protein BstNI subfamily 1)
- PRDM5 (PR/SET domain 5)
- PSMB10 (proteasome 20S subunit beta 10)
- PTK2B (protein tyrosine kinase 2 beta)
- PWP1 (PWP1 homolog, endonuclein)
- RBM6 (RNA binding motif protein 6)
- RRAGA (Ras related GTP binding A)
- SHTN1 (shootin 1)
- SIRT5 (sirtuin 5)
- SMC1A (structural maintenance of chromosomes 1A)
- TNPO2 (transportin 2)
- UFM1 (ubiquitin fold modifier 1)
- WWOX (WW domain containing oxidoreductase)
- ZNF821 (zinc finger protein 821)
- ZSCAN2 (zinc finger and SCAN domain containing 2)

Down-regulated or lower (76):
FCMR, SERPINA6, EXOSC5, ZBTB3, CCND3, FBLN2, LDAH, CYLD, ZSCAN16, IARS2, LDHC, BZW1, CHI3L1, GLB1L, ANO10, ZNHIT6, FXYD5, KLHL21, CCL18, CSNK1A1, ADAMTS2, ARL1, COMMD8, CA12, PTPRC,
FAT1, BSPRY, ZSCAN12, CREBL2, EED, EID1, PPIL2, SLC25A14, PRL, ZNF783, GMIP, ZNF79, CALCRL, ALDOA, SYT1, PAGR1, PLXNA1, KCNS3, DENND6B, RFPL2, CASP7, CENPS, RECK, HLA-B, MELK,
CCNG2, ESRRA, ADRA1A, CLTCL1, ATRX, ZNF586, ADCY1, BCAT1, INPP1, DDX19A, PDLIM1, ATP6V1D, NUDT21, EXOSC2, CALR, IL16, RGS10, ZNHIT2, ARHGAP25, NGRN, ADCK2, GGTLC2, MROH9, CDC25B, LGALS8,
NUS1P3
